Gene list: CPC003 HA1E 6H-cgp 71683 hydrochloride-10.0
Species: Homo sapiens
Database: Enrichr library LINCS L1000 Chem Pert
Set type: genes differentially expressed after treatment with a drug or compound
Resource: https://clue.io/

Up-regulated or higher (155):
TRAPPC3, PLVAP, CEP76, SQLE, OR1D2, FKBP1A, PSMC6, FBXL12, NPTN, TBC1D1, MVP, EN1, ZNF83, SLC38A7, MGRN1, NRCAM, PBX1, TGM2, NUDT21, ASRGL1, ALDH3A1, RNASEH2A, NABP1, KCNN4, EDEM3,
ITFG2, CPD, NR0B2, RFPL2, NOTCH1, FBXO9, NPM1, PLXNA1, TNK2, IMPG1, LRFN4, ITGA10, GULP1, NR4A1, MARS1, SLC29A1, RAB2A, ACTL7A, APEH, ABCA1, ZNF821, PMEPA1, DLGAP2, SMC1A, ARHGAP19,
POLR2J, ARHGAP33, RPA1, C5, WT1, SPPL2B, PTMA, HUS1, ACLY, AURKA, DPYD, AQP1, SNAPC3, ARHGAP35, POP5, REEP4, CDK13, PLXDC1, HNF4G, CACNB2, NR3C1, CD59, NR0B1, RFC5, SERPINB3,
PSEN1, MAPRE3, SLC22A1, CMPK1, ANAPC13, PAX4, SRC, ACOT9, HEMK1, APOOL, RREB1, HOXB9, ABCA4, PLXNB1, ECD, SOD2, ATP5F1D, BCL2, SRGN, CD44, MACF1, UTP14A, PLCE1, RIMS2, CCL25,
CPOX, RASL10A, IGFBP1, RPL31, LIMCH1, PPP1CA, SPICE1, PODXL, MSX1, PODNL1, ABAT, POLR3F, PLXND1, PLS3, SSTR3, PLP1, HTR3A, KLHL26, RFX1, LOXL1, NQO2, DLG3, CPNE6, MELK, CFH,
SPINK2, PLSCR2, SLC3A2, RHOV, NUBP2, APOE, BCAT2, NPAS2, AFF1, SLC38A6, ARHGAP22, SRPK3, NPEPL1, GPR22, INHBE, LOC145678, CPNE3, LGR5, SIGLEC8, IGKC, CMAS, PTK2B, HSPH1, ATRX, NRF1,
DHRS2, KIF18B, IGHM, SLC30A10, ITCH

Down-regulated or lower (51):
- UBE2L6 (ubiquitin conjugating enzyme E2 L6)
- ZNHIT2 (zinc finger HIT-type containing 2)
- AKAP10 (A-kinase anchoring protein 10)
- YRDC (yrdC N6-threonylcarbamoyltransferase domain containing)
- CYP1A1 (cytochrome P450 family 1 subfamily A member 1)
- ASGR1 (asialoglycoprotein receptor 1)
- RECK (reversion inducing cysteine rich protein with kazal motifs)
- GFOD1 (Gfo/Idh/MocA-like oxidoreductase domain containing 1)
- CCL18 (C-C motif chemokine ligand 18)
- CSGALNACT2 (chondroitin sulfate N-acetylgalactosaminyltransferase 2)
- NUS1P3 (NUS1 pseudogene 3)
- AHR (aryl hydrocarbon receptor)
- CHL1 (cell adhesion molecule L1 like)
- KIT (KIT proto-oncogene, receptor tyrosine kinase)
- ATP7A (ATPase copper transporting alpha)
- IDH3A (isocitrate dehydrogenase (NAD(+)) 3 catalytic subunit alpha)
- BRD4 (bromodomain containing 4)
- BABAM2 (BRISC and BRCA1 A complex member 2)
- BLVRA (biliverdin reductase A)
- HSD17B12 (hydroxysteroid 17-beta dehydrogenase 12)
- ARHGAP25 (Rho GTPase activating protein 25)
- ELAVL4 (ELAV like RNA binding protein 4)
- FXR1 (FMR1 autosomal homolog 1)
- AKAP1 (A-kinase anchoring protein 1)
- EIF3M (eukaryotic translation initiation factor 3 subunit M)
- P2RY14 (purinergic receptor P2Y14)
- CHRD (chordin)
- AP1M2 (adaptor related protein complex 1 subunit mu 2)
- BCAT1 (branched chain amino acid transaminase 1)
- CYFIP2 (cytoplasmic FMR1 interacting protein 2)
- C14orf93 (chromosome 14 open reading frame 93)
- SASH3 (SAM and SH3 domain containing 3)
- CNOT4 (CCR4-NOT transcription complex subunit 4)
- CAPRIN2 (caprin family member 2)
- MAP4K4 (mitogen-activated protein kinase kinase kinase kinase 4)
- ETHE1 (ETHE1 persulfide dioxygenase)
- CCL19 (C-C motif chemokine ligand 19)
- ACOT7 (acyl-CoA thioesterase 7)
- PSMC3IP (PSMC3 interacting protein)
- NR2E1 (nuclear receptor subfamily 2 group E member 1)
- DDR1 (discoidin domain receptor tyrosine kinase 1)
- CPS1-IT1 (CPS1 intronic transcript 1)
- NSD2 (nuclear receptor binding SET domain protein 2)
- ANGEL2 (angel homolog 2)
- CREBBP (CREB binding lysine acetyltransferase)
- DNASE1L1 (deoxyribonuclease 1 like 1)
- ABCG1 (ATP binding cassette subfamily G member 1)
- TMEM109 (transmembrane protein 109)
- PIK3C2B (phosphatidylinositol-4-phosphate 3-kinase catalytic subunit type 2 beta)
- C11orf71 (chromosome 11 open reading frame 71)
- CHIC2 (cysteine rich hydrophobic domain 2)
